Silenced gene: METTL5
Species: Homo sapiens
Database: CM4AI KOLF21J CRISPRi Gene Perturbation Atlas, Harmonizome

Up-regulated genes (221):
DUT, CHRNG, ELF2, CLCA1, ARSF, GIPR, DNTT, ACP4, PCMTD2, ATXN7L3, ARHGEF15, PCDH8, COX8C, TTC36, ZNF491, EOMES, PHF21A, LOXL4, BSX, TMPRSS6, DNAAF1, COPS6, PRR29, ERCC6, ACVRL1,
ASB12, FOXO6, CTXND1, CFAP276, FAM9C, APOL6, FAM20C, LY6H, SIRPB1, MOBP, DMRTC1B, NTNG2, FLII, UCP1, GADL1, APLP2, ZBTB6, ENTREP3, FBXO47, HTRA4, SLFNL1, CIAO2A, AGAP2, OOSP3, DHX34,
LVRN, SLC6A20, SLC1A2, THY1, SAMD4B, CELA3A, STK10, RFX8, SLX1A, PTPRH, MBD3L3, RPE65, EHBP1, OR10AG1, MYBPC3, LTB4R2, THEM5, DMBT1, SIGLEC11, RNF34, CSF2RB, BTBD16, DMRTB1, TPPP2, GREB1L,
THEM6, CEP120, GFY, ACOD1, C3orf85, ACTL8, GOLM2, SLC36A2, ZNF521, MRLN, AQP8, TP73, BAIAP2, MRGPRF, HPX, CLEC4M, PRCC, POLR2H, WDR77, MAST3, DORIP1, CDKN2D, MEIG1, EBF2, COL4A2,
CCL3L3, C16orf78, UPK1B, HBA1, KLF2, GNG8, MYL10, GFI1, ETFB, RSPH3, NTSR2, HYCC2, SLC9A3, LGI1, TDO2, MARCO, BHLHE40, FAM240C, HS3ST4, TDRD9, MLC1, UMOD, H3-7, GIMAP4, PET100,
ZNF726, OR52K1, VCX, RASAL3, ASCL2, HRH1, CLDN9, CD19, PCDHGA4, MRPS30, TMEM119, MYOM2, PROX1, SFTPB, NCOA6, KCNIP3, ZNF662, HMGCS2, CEP131, APTX, STX4, CDC20B, CLEC4D, TTC24, VSX2,
EMCN, TBC1D28, GARIN6, HSFX3, RGS4, PRSS33, KCNC2, ARGFX, GOLGA6L7, LCOR, PARP16, SLC26A4, LMOD2, FRG2C, CXCR6, POU2AF1, ASL, SLC12A3, SIGLEC1, ASCL1, BATF, LKAAEAR1, LYVE1, FKBP1C, ROM1,
CYS1, TMPRSS3, RSPH6A, STXBP3, TBX21, DHH, PKM, TAS2R41, PDZD9, FPR1, ACYP1, MGP, UNK, PSAPL1, FCMR, TMEM63C, GLIS3, EZHIP, BSPH1, GH1, GABRA3, CELF6, PRTG, RIPK2, CPLX3,
MR1, SPARC, NIPSNAP3A, RAP1GAP2, TF, IRX5, TOMM20, CBARP, RNF152, TMPRSS12, UCN2, DNASE1L2, KHDC3L, VMO1, FGL2, CMTM2, BRICD5, HAO2, KCNE4, DEFB1, TMEM121
